Organism: Homo sapiens
Source: Enrichr library LINCS L1000 Chem Pert
Set type: genes differentially expressed after treatment with a drug or compound
Resource: https://clue.io/

Up-regulated or higher (44):
- ABR (ABR activator of RhoGEF and GTPase)
- ADCY7 (adenylate cyclase 7)
- AGK (acylglycerol kinase)
- AK2 (adenylate kinase 2)
- ARID4B (AT-rich interaction domain 4B)
- ASRGL1 (asparaginase and isoaspartyl peptidase 1)
- ATN1 (atrophin 1)
- ATP2C1 (ATPase secretory pathway Ca2+ transporting 1)
- BSPRY (B-box and SPRY domain containing)
- BTF3 (basic transcription factor 3)
- BTN3A3 (butyrophilin subfamily 3 member A3)
- CAPN9 (calpain 9)
- CCL25 (C-C motif chemokine ligand 25)
- CENPC (centromere protein C)
- CREBBP (CREB binding lysine acetyltransferase)
- CYB561 (cytochrome b561)
- DICER1 (dicer 1, ribonuclease III)
- DPY19L2P2 (DPY19L2 pseudogene 2)
- DVL1 (dishevelled segment polarity protein 1)
- EDA (ectodysplasin A)
- EDEM1 (ER degradation enhancing alpha-mannosidase like protein 1)
- EHD1 (EH domain containing 1)
- EIF1AX (eukaryotic translation initiation factor 1A X-linked)
- EML3 (EMAP like 3)
- FAM234B (family with sequence similarity 234 member B)
- H1-10 (H1.10 linker histone)
- HIGD1B (HIG1 hypoxia inducible domain family member 1B)
- HSP90B1 (heat shock protein 90 beta family member 1)
- IL16 (interleukin 16)
- MAIP1 (matrix AAA peptidase interacting protein 1)
- MRM1 (mitochondrial rRNA methyltransferase 1)
- NRP2 (neuropilin 2)
- NTRK2 (neurotrophic receptor tyrosine kinase 2)
- PATJ (PATJ crumbs cell polarity complex component)
- PHGDH (phosphoglycerate dehydrogenase)
- PIP (prolactin induced protein)
- PIP4K2A (phosphatidylinositol-5-phosphate 4-kinase type 2 alpha)
- POU3F2 (POU class 3 homeobox 2)
- PRDX3 (peroxiredoxin 3)
- PSORS1C2 (psoriasis susceptibility 1 candidate 2)
- SNCA (synuclein alpha)
- STIMATE (STIM activating enhancer)
- WIPI1 (WD repeat domain, phosphoinositide interacting 1)
- ZNF586 (zinc finger protein 586)

Down-regulated or lower (45):
- CEP97 (centrosomal protein 97)
- CENPS (centromere protein S)
- SPAG7 (sperm associated antigen 7)
- INAVA (innate immunity activator)
- SH3BP5 (SH3 domain binding protein 5)
- CHN2 (chimerin 2)
- CNOT6 (CCR4-NOT transcription complex subunit 6)
- ALOX5AP (arachidonate 5-lipoxygenase activating protein)
- BMP3 (bone morphogenetic protein 3)
- FERMT2 (FERM domain containing kindlin 2)
- CDC40 (cell division cycle 40)
- DSN1 (DSN1 component of MIS12 kinetochore complex)
- AMDHD2 (amidohydrolase domain containing 2)
- GLB1L (galactosidase beta 1 like)
- BPIFA1 (BPI fold containing family A member 1)
- SPTAN1 (spectrin alpha, non-erythrocytic 1)
- DHRS12 (dehydrogenase/reductase 12)
- FRZB (frizzled related protein)
- CTTN (cortactin)
- ASPH (aspartate beta-hydroxylase)
- EIF2B3 (eukaryotic translation initiation factor 2B subunit gamma)
- LIPA (lipase A, lysosomal acid type)
- NR3C2 (nuclear receptor subfamily 3 group C member 2)
- GPR22 (G protein-coupled receptor 22)
- GP2 (glycoprotein 2)
- BHLHE40 (basic helix-loop-helix family member e40)
- CPNE3 (copine 3)
- HDAC6 (histone deacetylase 6)
- ACAA1 (acetyl-CoA acyltransferase 1)
- ELAC1 (elaC ribonuclease Z 1)
- CACNA1I (calcium voltage-gated channel subunit alpha1 I)
- GTF3A (general transcription factor IIIA)
- F3 (coagulation factor III, tissue factor)
- ADGRE5 (adhesion G protein-coupled receptor E5)
- CMPK1 (cytidine/uridine monophosphate kinase 1)
- CARMIL1 (capping protein regulator and myosin 1 linker 1)
- HEMK1 (HemK methyltransferase 1, mitochondrial release factors N(5)-glutamine)
- GNAT3 (G protein subunit alpha transducin 3)
- GGTLC2 (gamma-glutamyltransferase light chain 2)
- CTRL (chymotrypsin like)
- NOSIP (nitric oxide synthase interacting protein)
- AKR1B1 (aldo-keto reductase family 1 member B)
- EAF2 (ELL associated factor 2)
- NALF2 (NALCN channel auxiliary factor 2)
- FAM149A (family with sequence similarity 149 member A)

Gene list: CPC006 SW620 6H-BRD-K81473043-0.35
